Gene list: Ixazomib citrate_CHP-212
Species: Homo sapiens
Database: Harmonizome dataset Tahoe Therapeutics Tahoe 100M Perturbation Atlas
Description: Ixazomib citrate perturbation in CHP-212 cell line (Tahoe Therapeutics)
Set type: drug perturbation
Association: gene-drug perturbation associations by differential expression of gene following drug perturbation
Measurement: gene expression by RNA-seq

Increased expression (100):
- HSP90AB1 (heat shock protein 90 alpha family class B member 1)
- LGR5 (leucine rich repeat containing G protein-coupled receptor 5)
- HSP90AA1 (heat shock protein 90 alpha family class A member 1)
- MAP1B (microtubule associated protein 1B)
- DST (dystonin)
- AKAP12 (A-kinase anchoring protein 12)
- HSPA8 (heat shock protein family A (Hsp70) member 8)
- LPIN1 (lipin 1)
- FMN1 (formin 1)
- CRH (corticotropin releasing hormone)
- PSD3 (pleckstrin and Sec7 domain containing 3)
- DLC1 (DLC1 Rho GTPase activating protein)
- NCAM2 (neural cell adhesion molecule 2)
- ITPRID2 (ITPR interacting domain containing 2)
- DYNC1H1 (dynein cytoplasmic 1 heavy chain 1)
- DDX17 (DEAD-box helicase 17)
- PLCB1 (phospholipase C beta 1)
- NUFIP2 (nuclear FMR1 interacting protein 2)
- TPST1 (tyrosylprotein sulfotransferase 1)
- ZFC3H1 (zinc finger C3H1-type containing)
- TLE4 (TLE family member 4, transcriptional corepressor)
- SYT1 (synaptotagmin 1)
- PRKD1 (protein kinase D1)
- ANK3 (ankyrin 3)
- PTPN13 (protein tyrosine phosphatase non-receptor type 13)
- CACNA2D1 (calcium voltage-gated channel auxiliary subunit alpha2delta 1)
- HMBOX1 (homeobox containing 1)
- HSPH1 (heat shock protein family H (Hsp110) member 1)
- CSDE1 (cold shock domain containing E1)
- RPL19 (ribosomal protein L19)
- SMARCC1 (SWI/SNF related BAF chromatin remodeling complex subunit C1)
- MAP3K1 (mitogen-activated protein kinase kinase kinase 1)
- SPTBN1 (spectrin beta, non-erythrocytic 1)
- COL3A1 (collagen type III alpha 1 chain)
- PTPRD (protein tyrosine phosphatase receptor type D)
- GULP1 (GULP PTB domain containing engulfment adaptor 1)
- HSPD1 (heat shock protein family D (Hsp60) member 1)
- AFF4 (ALF transcription elongation factor 4)
- MBD5 (methyl-CpG binding domain protein 5)
- ANGPT1 (angiopoietin 1)
- DSCAM (DS cell adhesion molecule)
- PPP2R2A (protein phosphatase 2 regulatory subunit Balpha)
- PDE3A (phosphodiesterase 3A)
- XPR1 (xenotropic and polytropic retrovirus receptor 1)
- KLF6 (KLF transcription factor 6)
- RAB21 (RAB21, member RAS oncogene family)
- PCDH9 (protocadherin 9)
- TCF7L2 (transcription factor 7 like 2)
- CAMSAP2 (calmodulin regulated spectrin associated protein family member 2)
- VMP1 (vacuole membrane protein 1)
- TMEM108 (transmembrane protein 108)
- PTGES3 (prostaglandin E synthase 3)
- ATP2B1 (ATPase plasma membrane Ca2+ transporting 1)
- VGF (VGF nerve growth factor inducible)
- SBNO1 (strawberry notch homolog 1)
- CD46 (CD46 molecule)
- RSL1D1 (ribosomal L1 domain containing 1)
- KMT2C (lysine methyltransferase 2C)
- MYCN (MYCN proto-oncogene, bHLH transcription factor)
- ADGRL2 (adhesion G protein-coupled receptor L2)
- SRP9 (signal recognition particle 9)
- MBNL2 (muscleblind like splicing regulator 2)
- RPS3 (ribosomal protein S3)
- CCNG2 (cyclin G2)
- SOS1 (SOS Ras/Rac guanine nucleotide exchange factor 1)
- ATRNL1 (attractin like 1)
- ADAMTS1 (ADAM metallopeptidase with thrombospondin type 1 motif 1)
- DDX50 (DExD-box helicase 50)
- SNRNP200 (small nuclear ribonucleoprotein U5 subunit 200)
- ECPAS (Ecm29 proteasome adaptor and scaffold)
- NRIP1 (nuclear receptor interacting protein 1)
- MORF4L1 (mortality factor 4 like 1)
- UBC (ubiquitin C)
- PHOX2B (paired like homeobox 2B)
- ARHGAP5 (Rho GTPase activating protein 5)
- TENT5A (terminal nucleotidyltransferase 5A)
- ARID5B (AT-rich interaction domain 5B)
- SH3BP5 (SH3 domain binding protein 5)
- DKK2 (dickkopf Wnt signaling pathway inhibitor 2)
- PRPF3 (pre-mRNA processing factor 3)
- SLC2A13 (solute carrier family 2 member 13)
- SCG2 (secretogranin II)
- CEP290 (centrosomal protein 290)
- TBL1X (transducin beta like 1 X-linked)
- TBC1D4 (TBC1 domain family member 4)
- EIF3E (eukaryotic translation initiation factor 3 subunit E)
- HADHA (hydroxyacyl-CoA dehydrogenase trifunctional multienzyme complex subunit alpha)
- MARCHF6 (membrane associated ring-CH-type finger 6)
- EWSR1 (EWS RNA binding protein 1)
- SIK2 (salt inducible kinase 2)
- ARHGAP24 (Rho GTPase activating protein 24)
- HIF1A (hypoxia inducible factor 1 subunit alpha)
- PTCHD1 (patched domain containing 1)
- SET (SET nuclear proto-oncogene)
- GAREM1 (GRB2 associated regulator of MAPK1 subtype 1)
- ENPP2 (ectonucleotide pyrophosphatase/phosphodiesterase 2)
- TRIM9 (tripartite motif containing 9)
- RPL23 (ribosomal protein L23)
- PCM1 (pericentriolar material 1)
- FGF14 (fibroblast growth factor 14)

Decreased expression (100):
HSP90B1 IGF2 NRG1 P4HB VIM NALF1 FN1 NDRG1 PDIA3 RBMS3 EPAS1 SMURF2 SERPINE1 NPAS2 NFAT5 BCAT1 EXT1 RPLP1 PALM2AKAP2 P4HA1 USP34 ZFAND3 MEF2A HMGA2 MSI2
KPNB1 RPTOR STC1 MCL1 HSPA5 ANKRD11 NFIB CEMIP REV3L IGFBP3 BMPR2 FLT1 ACTG1 CHD9 GBE1 RBM20 CDH13 RPL38 BCAS3 FNDC3B EEF2 RBPJ ZNF638 TRIM24 FKBP1A
SRPK2 RAB7A EXOC4 IER3 LMAN1 TOP2A TRIO HM13 DTNA HERPUD1 ARF4 UACA FHIT ARIH1 TPM1 FBXO11 CCDC91 MED13 NCOA7 PRRC2C PHF21A SMYD3 BPTF B2M MEIS2
RPL9 CDH10 EGFR TRIB2 ARHGAP32 CUX1 TMSB10 DNAH14 SLC25A37 GOLGA4 SLC39A11 CCDC88A MAML2 LOX RTN4 SLC16A3 IARS1 ZNF609 LRRFIP1 JPT1 CCNY SETD5 AGAP1 HIP1 PLAT
